CPC006 HEPG2 6H-ct-200783-10.0
Homo sapiens, Enrichr library LINCS L1000 Chem Pert

Set type: genes differentially expressed after treatment with a drug or compound
Resource: https://clue.io/

Up-regulated or higher (44):
- AASS (aminoadipate-semialdehyde synthase)
- ABCF2 (ATP binding cassette subfamily F member 2)
- ACAA2 (acetyl-CoA acyltransferase 2)
- ADH5 (alcohol dehydrogenase 5 (class III), chi polypeptide)
- AKAP8L (A-kinase anchoring protein 8 like)
- ATN1 (atrophin 1)
- ATP6V0A1 (ATPase H+ transporting V0 subunit a1)
- BNC2 (basonuclin zinc finger protein 2)
- BTN3A3 (butyrophilin subfamily 3 member A3)
- C12orf43 (chromosome 12 open reading frame 43)
- C5 (complement C5)
- CCR3 (C-C motif chemokine receptor 3)
- CDH3 (cadherin 3)
- CDHR1 (cadherin related family member 1)
- CRY2 (cryptochrome circadian regulator 2)
- CRYGC (crystallin gamma C)
- CYLD (CYLD lysine 63 deubiquitinase)
- DNAI2 (dynein axonemal intermediate chain 2)
- EOLA1 (endothelium and lymphocyte associated ASCH domain 1)
- EPS8L1 (EPS8 signaling adaptor L1)
- ERLIN1 (ER lipid raft associated 1)
- ETHE1 (ETHE1 persulfide dioxygenase)
- HEBP1 (heme binding protein 1)
- HLF (HLF transcription factor, PAR bZIP family member)
- HLTF (helicase like transcription factor)
- HSPH1 (heat shock protein family H (Hsp110) member 1)
- KATNA1 (katanin catalytic subunit A1)
- KCNMA1 (potassium calcium-activated channel subfamily M alpha 1)
- LOXL1 (lysyl oxidase like 1)
- MELK (maternal embryonic leucine zipper kinase)
- MSX1 (msh homeobox 1)
- NR0B1 (nuclear receptor subfamily 0 group B member 1)
- NR0B2 (nuclear receptor subfamily 0 group B member 2)
- PHGDH (phosphoglycerate dehydrogenase)
- PTK2B (protein tyrosine kinase 2 beta)
- PTN (pleiotrophin)
- RAB11B (RAB11B, member RAS oncogene family)
- SEC22B (SEC22 homolog B, vesicle trafficking protein)
- SH3BP5 (SH3 domain binding protein 5)
- SYNGR3 (synaptogyrin 3)
- TBC1D1 (TBC1 domain family member 1)
- TGM1 (transglutaminase 1)
- XRCC4 (X-ray repair cross complementing 4)
- ZNF329 (zinc finger protein 329)

Down-regulated or lower (22):
- CBFA2T2 (CBFA2/RUNX1 partner transcriptional co-repressor 2)
- ELAVL1 (ELAV like RNA binding protein 1)
- ZNF821 (zinc finger protein 821)
- ARHGAP35 (Rho GTPase activating protein 35)
- ERBB3 (erb-b2 receptor tyrosine kinase 3)
- ALDH3B1 (aldehyde dehydrogenase 3 family member B1)
- SPICE1 (spindle and centriole associated protein 1)
- PSMG1 (proteasome assembly chaperone 1)
- AMOT (angiomotin)
- BAIAP3 (BAI1 associated protein 3)
- BAHD1 (bromo adjacent homology domain containing 1)
- GM2A (ganglioside GM2 activator)
- TLE1 (TLE family member 1, transcriptional corepressor)
- IDH2 (isocitrate dehydrogenase (NADP(+)) 2)
- TOP2A (DNA topoisomerase II alpha)
- BEND5 (BEN domain containing 5)
- NTRK2 (neurotrophic receptor tyrosine kinase 2)
- IFT74 (intraflagellar transport 74)
- ECEL1 (endothelin converting enzyme like 1)
- LPGAT1 (lysophosphatidylglycerol acyltransferase 1)
- KIAA0509
- PARP1 (poly(ADP-ribose) polymerase 1)
